Organism: Homo sapiens
Source: Harmonizome dataset Carcinogenome Chemical Perturbation Carcinogenicity Signatures
Set type: small molecule perturbation
Association: gene-small molecule perturbation associations by differential expression of gene following small molecule perturbation
Measurement: gene expression by L1000 assay

Increased expression (9):
- MAP7 (microtubule associated protein 7)
- CARMIL1 (capping protein regulator and myosin 1 linker 1)
- PDIA5 (protein disulfide isomerase family A member 5)
- ADAM10 (ADAM metallopeptidase domain 10)
- ADAT1 (adenosine deaminase tRNA specific 1)
- CCL2 (C-C motif chemokine ligand 2)
- GNA15 (G protein subunit alpha 15)
- MAP2K5 (mitogen-activated protein kinase kinase 5)
- BAALC (BAALC binder of MAP3K1 and KLF4)

Decreased expression (5):
- PIK3C2B (phosphatidylinositol-4-phosphate 3-kinase catalytic subunit type 2 beta)
- HMG20B (high mobility group 20B)
- GDF15 (growth differentiation factor 15)
- DNAJA3 (DnaJ heat shock protein family (Hsp40) member A3)
- MSN (moesin)

Gene set: CRCGN015_MCF10A.WT.HP_24H:K21
kynurenic-acid 11.51 um perturbation at 24 h in MCF10A.WT.HP (Carcinogenome)
